Organism: Homo sapiens
Source: Harmonizome dataset Tahoe Therapeutics Tahoe 100M Perturbation Atlas
Set type: drug perturbation
Association: gene-drug perturbation associations by differential expression of gene following drug perturbation
Measurement: gene expression by RNA-seq

Increased expression (100):
HSP90AB1, NDRG1, TMSB10, RPL23, SCD, TOP2A, BIRC6, GARS1, RPS12, PCCA, SLC2A1, TOP1, RPL37A, RPS17, RPS3, TMEM41B, CBX3, ARL6IP1, PDIA6, LDHA, SQSTM1, CCNY, RBPJ, FAM13A, UBA6,
GRB10, VASP, RPL18, RAD21, TAF1D, MGAT5, TOMM20, OGA, RNF145, ADAM17, SEC61A1, ZMYM2, RAB6A, HNRNPH1, SQLE, WASF2, LRRFIP1, RACK1, HYOU1, NCKAP1, NUP58, UACA, PGK1, TMBIM6, RBM25,
CENPF, PSME4, KPNA1, S100A6, MKNK2, HNRNPDL, ABHD2, ZNF292, HNRNPA2B1, CENPE, TJP2, EREG, CKAP5, SREK1, HSPD1, BCL9L, THOC2, NAP1L1, SUZ12, TCEA1, PTPRF, HDGF, DIAPH3, EIF2AK1, NUCKS1,
ZFP36, SMC4, MAL2, GPBP1, UBE2K, FBXW7, LUC7L3, MKI67, ASPM, NUDT4, CYP51A1, DBF4, ACACA, YWHAG, LPCAT2, MIER1, MTHFD2, RAD23B, VIM, B4GALT5, ACTR3, ANKRD10, ITGA6, HOXB6, PNISR

Decreased expression (100):
- EXT1 (exostosin glycosyltransferase 1)
- GAPDH (glyceraldehyde-3-phosphate dehydrogenase)
- KRT20 (keratin 20)
- TPT1 (tumor protein, translationally-controlled 1)
- LMO7 (LIM domain 7)
- SAMD12 (sterile alpha motif domain containing 12)
- TNFRSF21 (TNF receptor superfamily member 21)
- TJP1 (tight junction protein 1)
- EZR (ezrin)
- ITPKC (inositol-trisphosphate 3-kinase C)
- ACTG1 (actin gamma 1)
- SLC12A2 (solute carrier family 12 member 2)
- LOC102724023 (glutamine amidotransferase class 1 domain containing 3B)
- MYH14 (myosin heavy chain 14)
- ZSWIM6 (zinc finger SWIM-type containing 6)
- IMMP2L (inner mitochondrial membrane peptidase subunit 2)
- NFKBIZ (NFKB inhibitor zeta)
- FOSB (FosB proto-oncogene, AP-1 transcription factor subunit)
- EGR1 (early growth response 1)
- PDZD8 (PDZ domain containing 8)
- EPS8 (EGFR pathway substrate 8, signaling adaptor)
- RBM39 (RNA binding motif protein 39)
- RND3 (Rho family GTPase 3)
- MYO1E (myosin IE)
- SERPINA1 (serpin family A member 1)
- PABPC1 (poly(A) binding protein cytoplasmic 1)
- ADARB1 (adenosine deaminase RNA specific B1)
- TRAPPC9 (trafficking protein particle complex subunit 9)
- AHNAK (AHNAK nucleoprotein)
- RPS2 (ribosomal protein S2)
- PRKN (parkin RBR E3 ubiquitin protein ligase)
- EXPH5 (exophilin 5)
- TRIB1 (tribbles pseudokinase 1)
- FHL2 (four and a half LIM domains 2)
- CD55 (CD55 molecule (Cromer blood group))
- S100A10 (S100 calcium binding protein A10)
- ETV6 (ETS variant transcription factor 6)
- RHPN2 (rhophilin Rho GTPase binding protein 2)
- JMJD1C (jumonji domain containing 1C)
- PELI1 (pellino E3 ubiquitin protein ligase 1)
- ATP1B1 (ATPase Na+/K+ transporting subunit beta 1)
- ERRFI1 (ERBB receptor feedback inhibitor 1)
- ARHGAP32 (Rho GTPase activating protein 32)
- PITPNC1 (phosphatidylinositol transfer protein cytoplasmic 1)
- RAB7A (RAB7A, member RAS oncogene family)
- SIPA1L3 (signal induced proliferation associated 1 like 3)
- ERN1 (endoplasmic reticulum to nucleus signaling 1)
- ZBTB20 (zinc finger and BTB domain containing 20)
- VCL (vinculin)
- KRT8 (keratin 8)
- NTN4 (netrin 4)
- FRY (FRY microtubule binding protein)
- FBXO32 (F-box protein 32)
- ANKHD1 (ankyrin repeat and KH domain containing 1)
- RNF213 (ring finger protein 213)
- NAALADL2 (N-acetylated alpha-linked acidic dipeptidase like 2)
- HIVEP2 (HIVEP zinc finger 2)
- POF1B (POF1B actin binding protein)
- NCEH1 (neutral cholesterol ester hydrolase 1)
- LAMA4 (laminin subunit alpha 4)
- ASNS (asparagine synthetase (glutamine-hydrolyzing))
- ASAP1 (ArfGAP with SH3 domain, ankyrin repeat and PH domain 1)
- WNK1 (WNK lysine deficient protein kinase 1)
- EPB41L5 (erythrocyte membrane protein band 4.1 like 5)
- RPL21 (ribosomal protein L21)
- ARIH1 (ariadne RBR E3 ubiquitin protein ligase 1)
- PPARD (peroxisome proliferator activated receptor delta)
- SMAD3 (SMAD family member 3)
- HSP90B1 (heat shock protein 90 beta family member 1)
- GAREM1 (GRB2 associated regulator of MAPK1 subtype 1)
- WWC1 (WW and C2 domain containing 1)
- KRT18 (keratin 18)
- ARFGEF2 (ARF guanine nucleotide exchange factor 2)
- NSMCE2 (NSE2 SUMO ligase component of SMC5/6 complex)
- RAB10 (RAB10, member RAS oncogene family)
- RPL7 (ribosomal protein L7)
- JUN (Jun proto-oncogene, AP-1 transcription factor subunit)
- KRT19 (keratin 19)
- BCL2L1 (BCL2 like 1)
- AGAP1 (ArfGAP with GTPase domain, ankyrin repeat and PH domain 1)
- SGMS2 (sphingomyelin synthase 2)
- ABTB2 (ankyrin repeat and BTB domain containing 2)
- NIPBL (NIPBL cohesin loading factor)
- TMEM123 (transmembrane protein 123)
- PTPRK (protein tyrosine phosphatase receptor type K)
- MACC1 (MET transcriptional regulator MACC1)
- RASEF (RAS and EF-hand domain containing)
- IL6ST (interleukin 6 cytokine family signal transducer)
- PGCKA1 (PDCD10 and GCKIII kinases associated 1)
- IQGAP1 (IQ motif containing GTPase activating protein 1)
- MYO5B (myosin VB)
- SYNE2 (spectrin repeat containing nuclear envelope protein 2)
- CDK13 (cyclin dependent kinase 13)
- ARHGEF12 (Rho guanine nucleotide exchange factor 12)
- ANK3 (ankyrin 3)
- NECTIN2 (nectin cell adhesion molecule 2)
- NPM1 (nucleophosmin 1)
- TLE4 (TLE family member 4, transcriptional corepressor)
- EMP1 (epithelial membrane protein 1)
- ROCK2 (Rho associated coiled-coil containing protein kinase 2)

Gene list: Pravastatin (sodium)_HT-29
Pravastatin (sodium) perturbation in HT-29 cell line (Tahoe Therapeutics)
